# Perturb_6791_KD_CDK12_SRP042402

Organism: Homo sapiens
Source: Harmonizome dataset PerturbAtlas Signatures of Differentially Expressed Genes for Gene Perturbations
Set type: gene perturbation
Association: gene-gene perturbation associations by differential expression of gene A following perturbation of gene B
Measurement: gene expression by RNA-seq

KD perturbation targeting CDK12 in HCT116 cell line (Study accession: SRP042402) (PerturbAtlas)

Increased expression (58):
- IFNE (interferon epsilon)
- COL12A1 (collagen type XII alpha 1 chain)
- WWC3 (WWC family member 3)
- ZNF804A (zinc finger protein 804A)
- PLCXD2 (phosphatidylinositol specific phospholipase C X domain containing 2)
- PTPN14 (protein tyrosine phosphatase non-receptor type 14)
- MAP2 (microtubule associated protein 2)
- ZBTB18 (zinc finger and BTB domain containing 18)
- IL1RAP (interleukin 1 receptor accessory protein)
- SORL1 (sortilin related receptor 1)
- FAT4 (FAT atypical cadherin 4)
- PHLDA1 (pleckstrin homology like domain family A member 1)
- HMCN1 (hemicentin 1)
- INTS6L (integrator complex subunit 6 like)
- RIMS2 (regulating synaptic membrane exocytosis 2)
- CRISPLD2 (cysteine rich secretory protein LCCL domain containing 2)
- BCL11B (BCL11 transcription factor B)
- ITGB8 (integrin subunit beta 8)
- VSIR (V-set immunoregulatory receptor)
- ONECUT2 (one cut homeobox 2)
- XXYLT1 (xyloside xylosyltransferase 1)
- ARHGAP23 (Rho GTPase activating protein 23)
- RAB15 (RAB15, member RAS oncogene family)
- RBM24 (RNA binding motif protein 24)
- KBTBD8 (kelch repeat and BTB domain containing 8)
- TNRC6C (trinucleotide repeat containing adaptor 6C)
- ZMAT3 (zinc finger matrin-type 3)
- ZFHX4 (zinc finger homeobox 4)
- EOGT (EGF domain specific O-linked N-acetylglucosamine transferase)
- ACER2 (alkaline ceramidase 2)
- BTG2 (BTG anti-proliferation factor 2)
- TET2 (tet methylcytosine dioxygenase 2)
- CNTN1 (contactin 1)
- OSTM1 (osteoclastogenesis associated transmembrane protein 1)
- IGF2R (insulin like growth factor 2 receptor)
- FNIP2 (folliculin interacting protein 2)
- FAM120C (family with sequence similarity 120 member C)
- MED12L (mediator complex subunit 12L)
- SERPINB5 (serpin family B member 5)
- PIK3R1 (phosphoinositide-3-kinase regulatory subunit 1)
- COL4A5 (collagen type IV alpha 5 chain)
- NAV2 (neuron navigator 2)
- PRKAB2 (protein kinase AMP-activated non-catalytic subunit beta 2)
- HSPA4L (heat shock protein family A (Hsp70) member 4 like)
- RHOD (ras homolog family member D)
- NFAT5 (nuclear factor of activated T cells 5)
- ANK2 (ankyrin 2)
- MEIS2 (Meis homeobox 2)
- AMOTL2 (angiomotin like 2)
- ATOSA (atos homolog A)
- MBD5 (methyl-CpG binding domain protein 5)
- XYLT1 (xylosyltransferase 1)
- SLC7A8 (solute carrier family 7 member 8)
- KIF26B (kinesin family member 26B)
- NCEH1 (neutral cholesterol ester hydrolase 1)
- HEG1 (heart development protein with EGF like domains 1)
- GLCCI1 (glucocorticoid induced 1)
- ANTXR2 (ANTXR cell adhesion molecule 2)

Decreased expression (81):
- SFR1 (SWI5 dependent homologous recombination repair protein 1)
- CORIN (corin, serine peptidase)
- TMEM256 (transmembrane protein 256)
- H2BC18 (H2B clustered histone 18)
- H4C9 (H4 clustered histone 9)
- RPS27 (ribosomal protein S27)
- MRPS27 (mitochondrial ribosomal protein S27)
- TAS2R4 (taste 2 receptor member 4)
- H2BC26 (H2B clustered histone 26)
- SLC39A14 (solute carrier family 39 member 14)
- BRCA1 (BRCA1 DNA repair associated)
- IMPDH2 (inosine monophosphate dehydrogenase 2)
- DDIT4 (DNA damage inducible transcript 4)
- RPL7 (ribosomal protein L7)
- RAB26 (RAB26, member RAS oncogene family)
- MRPL45 (mitochondrial ribosomal protein L45)
- ADM (adrenomedullin)
- FRAT2 (FRAT regulator of Wnt signaling pathway 2)
- FLOT1 (flotillin 1)
- INSIG1 (insulin induced gene 1)
- THOC6 (THO complex subunit 6)
- TATDN1 (TatD DNase domain containing 1)
- SLC39A11 (solute carrier family 39 member 11)
- NLRP14 (NLR family pyrin domain containing 14)
- GMPR2 (guanosine monophosphate reductase 2)
- ARL14EPL (ARF like GTPase 14 effector protein like)
- H2BC5 (H2B clustered histone 5)
- PCSK9 (proprotein convertase subtilisin/kexin type 9)
- RPL36AL (ribosomal protein L36a like)
- ZMYM1 (zinc finger MYM-type containing 1)
- CYP24A1 (cytochrome P450 family 24 subfamily A member 1)
- FADS1 (fatty acid desaturase 1)
- ARHGAP19 (Rho GTPase activating protein 19)
- GINS1 (GINS complex subunit 1)
- WNT16 (Wnt family member 16)
- PRIM1 (DNA primase subunit 1)
- H1-0 (H1.0 linker histone)
- DHRS3 (dehydrogenase/reductase 3)
- H2AC15 (H2A clustered histone 15)
- PMFBP1 (polyamine modulated factor 1 binding protein 1)
- PLAC8L1 (PLAC8 like 1)
- AK7 (adenylate kinase 7)
- RPS17 (ribosomal protein S17)
- NELFE (negative elongation factor complex member E)
- EME1 (essential meiotic structure-specific endonuclease 1)
- H2AC6 (H2A clustered histone 6)
- VMP1 (vacuole membrane protein 1)
- H2AC13 (H2A clustered histone 13)
- NSMCE1 (NSE1 component of SMC5/6 complex)
- METTL2B (methyltransferase 2B, tRNA N3-cytidine)
- DRC9 (dynein regulatory complex subunit 9)
- DEPDC1 (DEP domain containing 1)
- GINS4 (GINS complex subunit 4)
- TMEM141 (transmembrane protein 141)
- COMMD8 (COMM domain containing 8)
- LRRC75A (leucine rich repeat containing 75A)
- H2AC25 (H2A clustered histone 25)
- EIF2S2 (eukaryotic translation initiation factor 2 subunit beta)
- THG1L (tRNA-histidine guanylyltransferase 1 like)
- RIBC2 (RIB43A domain with coiled-coils 2)
- CDK12 (cyclin dependent kinase 12)
- RING1 (ring finger protein 1)
- LACTB2 (lactamase beta 2)
- ELF3 (E74 like ETS transcription factor 3)
- H3C1 (H3 clustered histone 1)
- CHMP2A (charged multivesicular body protein 2A)
- C8orf33 (chromosome 8 open reading frame 33)
- PNPO (pyridoxamine 5'-phosphate oxidase)
- RPS26 (ribosomal protein S26)
- MSH5 (mutS homolog 5)
- SMIM30 (small integral membrane protein 30)
- SLC38A2 (solute carrier family 38 member 2)
- RPGRIP1L (RPGRIP1 like)
- KRT7 (keratin 7)
- PPCS (phosphopantothenoylcysteine synthetase)
- FBXO32 (F-box protein 32)
- H2AX (H2A.X variant histone)
- ZMAT2 (zinc finger matrin-type 2)
- CCDC191 (coiled-coil domain containing 191)
- GCAT (glycine C-acetyltransferase)
- LRRC69 (leucine rich repeat containing 69)
